BRD-K49328571_dasatinib_HCC515_24_h_3.33_um
Homo sapiens, Harmonizome dataset LINCS L1000 CMAP Signatures of Differentially Expressed Genes for Small Molecules

Set type: small molecule perturbation
Association: gene-small molecule associations by differential expression of gene following small molecule perturbation
Measurement: gene expression by L1000 assay

Increased expression (259):
CXCL5, SCGB2A2, USP34, INHBB, TTC39A, CST1, CEBPD, PERP, TOX, CAPN1, TRIM8, SAT1, HSD17B4, MLPH, ATP9A, GOLGA8B, CHST15, SLC3A1, ATP2A3, ALDH1A1, RGS1, NAT1, RABAC1, IGKC, FGG,
FTO, SULT1C2, ZSCAN18, CFD, TOX3, PEG3, RASA1, ACBD3, ITM2C, DDX42, PROM1, ARMCX6, AOX1, FTH1, MME, HDLBP, CLU, F13A1, PRSS23, GPX2, TXNRD1, CCPG1, AKR1C2, KLHL24, TM4SF4,
SLC6A14, SHANK2, CTSD, GOLPH3, CBR1, PYCR1, GLUL, C5, MAPT, PENK, SULT1A1, TXNL4B, GOLGA8A, LAMP2, H2BC5, HDAC6, SHC1, EIF4B, MAOA, CPS1, CIRBP, CAT, PI3, MYO6, FXR1,
PLXNB2, PLAAT4, DDX17, CYB5A, PAN2, GPC3, RSRP1, WIPI1, GPX4, LYZ, CLDN7, ZNF91, PLA1A, KCNJ16, PLXNB1, SCNN1A, SERPINF1, RCBTB2, ARMCX3, PLVAP, S100P, GOLGB1, UGDH, QPRT, HLA-DQA1,
GRN, PDZK1IP1, DPP4, BRD2, LOC100505650, CYBA, SERPINA1, FOXO4, NNMT, FBLN1, BPIFA1, ISG15, ASS1, NCOA2, PECR, GRB14, ENPP2, PLEK, SPATA20, CPD, ABAT, DEPTOR, AGR2, SYT17, ATP2B1,
ALCAM, SLC38A2, UBXN4, PBXIP1, XBP1, CD47, FAM8A1, ZBTB18, NID2, MVP, RHOBTB3, CTSC, ERMP1, LY96, CFB, CHI3L1, FXYD2, SPON2, BASP1, RCN1, UBA7, PDZK1, PXDN, FGFR4, DLK1,
ASNS, GSDMB, NR3C1, ALDH3B1, TSPAN7, SLPI, CP, ROBO1, MAOB, CYP4B1, EFNA1, NEAT1, EPHX1, WDR13, BCL3, VAT1, RETREG1, VNN1, CD46, DNAJC12, TMEM135, DEFB1, SELENBP1, NFIL3, MAGED2,
S100A14, UCP2, GSTA1, MSMB, ALDH2, ZHX2, TYMP, KRT19, DLG5, SELENOP, IFITM2, DARS1, RNASET2, PGGHG, BAD, ASMTL, HERPUD1, CTSH, VTCN1, LCN2, RELB, FGL1, TCN1, ASAH1, DMTF1,
EGFL6, HGD, HMGN3, SCD, TSPAN13, CA12, SFTPB, SLC7A11, IRF9, DDC, MUC1, IFIT1, CCL4, RPS6KA2, FGA, SNHG32, RARRES1, PLS3, SYNE2, TESC, CTSB, CLDN10, PLD3, SLC1A1, UCHL1,
XIST, RPL31, WDTC1, TM7SF2, C3, KAT6B, FGB, SGK1, FN1, KDELR1, CAPG, PCK2, ERBB3, PLEKHA5, TPP1, ORM1, TMC5, NDRG1, PON2, SCP2, TPST2, H2AC6, NAP1L3, WFDC2, PKD1P1,
SLC4A4, 1060P11.3, NUPR1, TTC3, SERINC5, COL1A1, GRAMD1C, SOD2, TSPYL5

Decreased expression (206):
ALDH1A2, CDC45, BTG3, CDK1, HOPX, HK2, EZH2, PDLIM5, ARL4C, GPRC5A, BUB1, B3GALNT1, TPX2, DUSP7, FLRT2, SLC29A1, IRF8, COMP, RFC2, SRRM1, EIF5A, PDLIM3, DTL, PLAC8, TYMS,
APOD, EIF1AY, MFAP4, GEM, ETS2, RANBP1, HES1, CENPA, PCLAF, LCP1, HMGB2, CDKN1A, CCNE2, GATA6, CNPY3, MCM5, UPP1, CENPU, NFE2L3, PNP, GAL, PLAU, DUSP2, GINS2, SPOCK1,
TUBA4A, FABP4, KLF4, COL4A6, IL13RA2, FABP5, KLK11, GAPDH, PPIC, GSTO1, TM4SF1, PCNA, AREG, RNASE2, COTL1, CHIC2, CTNNAL1, RPS4Y1, CDC20, CCND2, HLA-DQB1, VGLL4, CYP1B1, EMP3, CCND1,
NPTX2, FOSL1, CDC42EP3, PLK1, MTERF3, CCNB2, NXT1, PRG2, SYNM, ENC1, MKI67, EPB41L2, PRKAR2B, TOP2A, TNC, NIBAN1, H2AZ1, AP1S2, CDC6, AHNAK2, ASF1B, EIF4E, STK17A, RAD51C, APOBEC3B,
GLIPR1, MALL, CCL2, WWTR1, GINS1, TGFBI, ANXA3, SPON1, VSNL1, PHLDA2, EFEMP1, PMEPA1, IER5, ZFPM2, PLAT, DSC2, IER3, FCER1A, STX1A, PLEK2, TAGLN2, TUBB4B, CAVIN1, FXYD5, ORC1,
ALOX5, YWHAE, EPHB2, POLE2, DUSP6, IGHD, TCL1A, PHLDA1, KLK6, ZDHHC6, NRIP1, CDCA4, KDM5D, CXCL14, DDX3Y, TPM1, ALDH1A3, BIRC5, LGALS1, NES, LYPD1, SFRP1, FABP7, SNRPG, SAP30,
CD24, CXCL8, ZFP36L2, NT5E, PDLIM4, PROCR, JUN, NFIB, TUBB2A, CDC42, VCAN, TMEM158, CDC25A, ME2, ITM2A, MCM6, MGP, NOL3, PDGFC, IGFBP5, ANXA1, RRM2, SPRY2, SERPINE2, SOX17,
SLC43A3, MDK, ANP32E, H2BC8, KIF14, MAFF, TFAP2C, TGM2, TIAM1, EPHA2, SHB, MLLT11, DUSP4, USP1, NR2F2, PLAUR, MB, EGFR, KCNN4, YKT6, CCNA2, CKS2, EMP1, DUSP5, HBEGF,
MGLL, SOX9, DDB2, AXL, PMP22, PDLIM1
